Organism: Homo sapiens
Source: Harmonizome dataset DeepCoverMOA Drug Mechanisms of Action
Set type: drug perturbation
Association: gene-small molecule associations by differential expression of gene following small molecule perturbation
Measurement: protein expression by mass spectrometry

High expression (98):
- CCDC150 (coiled-coil domain containing 150)
- FXN (frataxin)
- MT-ND4 (mitochondrially encoded NADH dehydrogenase 4)
- CYP1A1 (cytochrome P450 family 1 subfamily A member 1)
- DOCK11 (dedicator of cytokinesis 11)
- NRP1 (neuropilin 1)
- SERPINE1 (serpin family E member 1)
- ANK2 (ankyrin 2)
- LAMB3 (laminin subunit beta 3)
- LAMC2 (laminin subunit gamma 2)
- ALAS1 (5'-aminolevulinate synthase 1)
- JUN (Jun proto-oncogene, AP-1 transcription factor subunit)
- GDF15 (growth differentiation factor 15)
- METTL22 (methyltransferase 22, Kin17 lysine)
- SERPINB8 (serpin family B member 8)
- SLC45A1 (solute carrier family 45 member 1)
- EPB41L1 (erythrocyte membrane protein band 4.1 like 1)
- UPP1 (uridine phosphorylase 1)
- TEN1 (TEN1 subunit of CST complex)
- APLP1 (amyloid beta precursor like protein 1)
- ANGPTL4 (angiopoietin like 4)
- MAGEA6 (MAGE family member A6)
- ZNF689 (zinc finger protein 689)
- MEAK7 (MTOR associated protein MEAK7)
- CORO2B (coronin 2B)
- TIMP1 (TIMP metallopeptidase inhibitor 1)
- SARS1 (seryl-tRNA synthetase 1)
- MT2A (metallothionein 2A)
- GLRX2 (glutaredoxin 2)
- PLAUR (plasminogen activator, urokinase receptor)
- KMT2B (lysine methyltransferase 2B)
- NIBAN1 (niban apoptosis regulator 1)
- COX11 (cytochrome c oxidase copper chaperone COX11)
- ZFP36L1 (ZFP36 like 1 zinc finger CCCH-type)
- IFRD1 (interferon related developmental regulator 1)
- EXOSC2 (exosome component 2)
- CEPT1 (choline/ethanolamine phosphotransferase 1)
- STC2 (stanniocalcin 2)
- HAS3 (hyaluronan synthase 3)
- TRAF3 (TNF receptor associated factor 3)
- FKBP1A (FKBP prolyl isomerase 1A)
- PIP4P2 (phosphatidylinositol-4,5-bisphosphate 4-phosphatase 2)
- PPP1R26 (protein phosphatase 1 regulatory subunit 26)
- CNPY2 (canopy FGF signaling regulator 2)
- NR1D2 (nuclear receptor subfamily 1 group D member 2)
- PYROXD1 (pyridine nucleotide-disulphide oxidoreductase domain 1)
- NFYA (nuclear transcription factor Y subunit alpha)
- CYP4F11 (cytochrome P450 family 4 subfamily F member 11)
- FOSL1 (FOS like 1, AP-1 transcription factor subunit)
- CYP4V2 (cytochrome P450 family 4 subfamily V member 2)
- UBL4A (ubiquitin like 4A)
- IRS2 (insulin receptor substrate 2)
- SELENOI (selenoprotein I)
- SH2B3 (SH2B adaptor protein 3)
- C18orf32 (chromosome 18 open reading frame 32)
- TXNRD1 (thioredoxin reductase 1)
- CPLANE1 (ciliogenesis and planar polarity effector complex subunit 1)
- SEC62 (SEC62 preprotein translocation factor)
- GPX4 (glutathione peroxidase 4)
- SESN2 (sestrin 2)
- SLFN5 (schlafen family member 5)
- PRDM2 (PR/SET domain 2)
- GJB3 (gap junction protein beta 3)
- CCDC82 (coiled-coil domain containing 82)
- GCLM (glutamate-cysteine ligase modifier subunit)
- SLC3A2 (solute carrier family 3 member 2)
- BCAR3 (BCAR3 adaptor protein, NSP family member)
- JUNB (JunB proto-oncogene, AP-1 transcription factor subunit)
- NOP10 (NOP10 ribonucleoprotein)
- PAAF1 (proteasomal ATPase associated factor 1)
- CYCS (cytochrome c, somatic)
- ZNF385B (zinc finger protein 385B)
- WDR25 (WD repeat domain 25)
- ELK1 (ETS transcription factor ELK1)
- MAP1LC3B2 (microtubule associated protein 1 light chain 3 beta 2)
- ULBP1 (UL16 binding protein 1)
- SLC6A9 (solute carrier family 6 member 9)
- TMEM65 (transmembrane protein 65)
- TNFRSF6B (TNF receptor superfamily member 6b)
- COQ4 (coenzyme Q4)
- C1orf174 (chromosome 1 open reading frame 174)
- PGPEP1 (pyroglutamyl-peptidase I)
- FAM110C (family with sequence similarity 110 member C)
- PRAG1 (PEAK1 related, kinase-activating pseudokinase 1)
- HBA1 (hemoglobin subunit alpha 1)
- TLCD4 (TLC domain containing 4)
- TRIM16 (tripartite motif containing 16)
- TFCP2 (transcription factor CP2)
- GPAT3 (glycerol-3-phosphate acyltransferase 3)
- SYNE3 (spectrin repeat containing nuclear envelope family member 3)
- TMEM200A (transmembrane protein 200A)
- FBXL15 (F-box and leucine rich repeat protein 15)
- NAV3 (neuron navigator 3)
- RBM20 (RNA binding motif protein 20)
- SNRPD1 (small nuclear ribonucleoprotein D1 polypeptide)
- AMOTL1 (angiomotin like 1)
- PLAU (plasminogen activator, urokinase)
- ICMT (isoprenylcysteine carboxyl methyltransferase)

Low expression (98):
XRCC2 CLSTN3 COA5 SOX12 NQO1 SDHB ITGA7 BDNF ALDOA ZBTB44 ZNF2 POLR2I PRKD3 TIMM10 GNB5 AHR TM2D3 MTSS2 BRWD3 CACNB3 AARS1 MEX3C BTG3 ZNF226 ADI1
TTYH2 MCFD2 PEG10 CEMIP RMDN2 GIN1 CELSR2 RGN TPGS2 ZNF618 SEMA4F RBMXL2 SLC25A21 EEIG2 FANCM ODC1 ZNF761 CLN3 KITLG CYBRD1 RHOBTB3 GLT8D2 POFUT3 SKP2 SYTL3
SCD5 FAR1 CNTLN RTL6 SERF2 POMT1 SCG2 NAA40 CKS2 LSM11 ABCA12 SLC6A6 GLUL POLR1H IGF1R ATF6B PSRC1 POLQ PLK2 ZNF268 TST SYN2 TRIB1 AXIN2 ZNF3
CCDC170 NFE2L3 TTC38 BAG4 GPRASP2 MEGF8 IVNS1ABP PTMA TMEM131L SYTL2 NACC2 CYTH3 TPST1 SLC43A2 CMC4 SUMF1 FAM161A TOMM7 ZSWIM7 SCD HLA-B APLF HOXA9

Gene list: UMI-77
Link: https://pubchem.ncbi.nlm.nih.gov/compound/992586
